HTR2B
Homo sapiens, Harmonizome dataset LINCS L1000 CMAP CRISPR Knockout Consensus Signatures

5-hydroxytryptamine (serotonin) receptor 2B, G protein-coupled. This gene encodes one of the several different receptors for 5-hydroxytryptamine (serotonin) that belongs to the G-protein coupled receptor 1 family. Serotonin is a biogenic hormone that functions as a neurotransmitter, a hormone, and a mitogen. Serotonin receptors mediate many of the central and peripheral physiologic functions of serotonin, including regulation of cardiovascular functions and impulsive behavior. Population and family-based analyses of a minor allele (glutamine-to-stop substitution, designated Q20*) which blocks expression of this protein, and knockout studies in mice, suggest a role for this gene in impulsivity. However, other factors, such as elevated testosterone levels, may also be involved. [provided by RefSeq, Oct 2011] (NCBI Entrez Gene Database, 3357)

Link: https://ncbi.nlm.nih.gov/gene/3357
Set type: gene perturbation
Association: gene-gene associations by differential expression of gene A following perturbation of gene B
Measurement: gene expression by L1000 assay

Increased expression (249):
TIMM22, TFPI2, HTRA1, CHAC1, IPO13, H2AC6, CTSD, SSBP2, CHI3L1, CD9, H1-2, CA12, LTF, MMP1, TAX1BP3, PTK2B, AMIGO2, GABRP, GADD45A, KRT19, GSTM3, MMP7, CYP1B1, H2BC12, SMURF2,
UCHL1, FTH1, IGLL1, RGS4, ADO, CCND1, HS2ST1, PENK, BASP1, PITX3, GALNT1, XYLT1, H2BC5, RTN3, MT1X, TMEM158, WASL, SLC3A1, PLK2, PLAAT3, HBD, SPINK2, ARMCX6, LCN2, ARHGAP22,
VTCN1, SMAD7, ANXA4, NOTCH1, BAMBI, OLFM4, SCN3A, COCH, ARMCX1, FBXO11, PKM, CRISP3, CEACAM8, S100A8, FXYD2, PROM1, NT5E, LYN, NEAT1, ADAM9, GALC, SCGB2A2, IFT20, ENC1, SCRG1,
HDAC9, REG1A, ZNF329, CLEC11A, RPS27L, TPSAB1, LSM5, TRAPPC6A, CXCL3, MT1H, SUPV3L1, SCAF4, ARPC4, AKR1B1, EVI2A, PNMA2, ACOT9, DKK1, GSPT2, IGFBP1, WTAP, PLAAT4, KRT7, JAG1, S100A9,
CTH, MT1G, BTF3P11, SCAND1, VEGFC, CP, ERCC1, MYT1L, THAP1, BCL2L1, UPP1, DDAH1, MFAP3L, LGALS3, GPI, PPBP, CTNND1, TUFT1, ARMCX3, NME5, CYTL1, POU2AF1, GBE1, CLCN4, GRAMD4,
RFK, MT1E, SPATA20, VPREB1, MYBL1, MUC5B, TSPO, SNCA, HGD, CLIP2, PBLD, CTBS, EMP3, NPY, MT1HL1, MGAM, EREG, BPI, ATP8B4, ARL4C, MICB, AOC1, STS, PDXK, VAV3,
SLC35D1, NCF1C, VPREB3, PLEKHM1, TEX30, ZNF226, BLTP2, SLC38A6, LY96, KRAS, PHACTR1, PCNA, SLC38A1, SLCO4C1, TUBA4A, BPGM, ZIC1, LEFTY1, CAMP, MICAL2, PFN2, NPC2, CDC20, NOL3, PTP4A1,
MAP9, CPSF4, PLCH1, VPS37B, TNFRSF12A, FST, GRN, MAPKBP1, TGFB1, GGT1, ANO3, ITGA8, MT1F, SERPINE2, CLGN, ALDH8A1, CRYM, ALOX5, DEFA4, SHISAL1, NAMPT, KRTAP1-1, P4HA1, GPR88, QSOX1,
PCNX4, AMOTL2, RANBP6, RALA, PCP4, DNAJB14, PLAU, MS4A1, GSK3B, PID1, HAUS3, NEUROD1, TRAPPC3, TPD52L1, NUP58, LPAR1, PPM1B, EFHC2, GULP1, C1GALT1, CEACAM7, PRSS3, TTYH1, ZG16, NPY1R,
BIK, CLMN, NCDN, MGAT2, MPC2, DCX, ICAM2, TPST2, CDR1, STC2, TRIM8, STAB1, SIGLEC15, EXT1, NID2, EN1, PCDH9, LDHA, VASP, CRYAB, SORBS2, DEPTOR, SIKE1, LAT2

Decreased expression (249):
SFRP1 PRDX2 SPARCL1 GPC3 CD93 SPON1 COL15A1 SPRED2 SERPINF1 CXCL14 SELENOP FXYD6 PDE4B IGF1 RGCC EMP2 RGS5 LAMA4 A2M FABP4 IFI16 SLC16A1 SPARC FILIP1L PDZD2
HEY1 OPHN1 ZNF318 FIS1 ALDH5A1 ASAP1 ALDOC TMEM204 PBX1 CD36 PLAT FZD6 ACKR3 PTCH1 C1S SCD5 SHTN1 TNS1 MX1 ENPP2 HSPB8 GAB2 HLA-DPA1 ETS2 NES
ROBO1 FGFR1 TFAP2C ANKS1B LGALS3BP KLK6 FBN1 CHN1 HOMER2 CYP2B6 BST2 SVIL VWF COPA PCOLCE NEBL HACD3 ESRP1 LAMP3 S100A7 KLK8 MECOM NID1 SEPTIN10 SPRY4
PALMD SRSF1 COL4A5 MX2 DCHS1 IFI27 ITGA6 STAT3 MSLN STON1 CANX COL4A6 NAV2 SOX17 CDH5 CPE MPZL2 EMC2 NQO2 SLIT2 CD200 FOXF1 ABLIM1 CH25H HSP90B1
ALDH1A2 PRKDC COLEC12 SPINK5 BCL11A RBMS1 IARS2 NOLC1 CD99 IRF8 KLK7 MYBL2 ANOS1 TFDP1 ITIH5 HLA-DRA HERPUD1 PDZRN3 LAMA3 PER1 DPYSL3 THBD LY6D ADCY3 HSPB1
OAS1 IMPA2 RBM5 PTPRN2 MSX1 GLT8D2 SCNN1A NR4A1 ASCL1 BMPR1A HNRNPA3 CDH1 EML4 RAMP3 DHRS3 MTUS1 HLA-B WFDC2 PTPRZ1 SPRY1 EDN3 IGF2BP3 PTGIS ALDH1A3 MATN2
KPNB1 TBX3 DCTN4 PCMTD2 FTO EXOC5 DHTKD1 CTSH FZD5 MFAP2 GLTP MCF2L HECA TP63 TUBB2A SPRR1B SPRR2B PSMC3 TMEM45A TIMP3 GPM6B CD164 MXRA5 PBK TACSTD2
MYH10 CALML5 CCL14 CHIC2 CDS1 APOLD1 LMCD1 TGFBR2 CFI TNS3 STOM UBXN7 SPRR3 IL6ST ASF1B SEMA3C CLIP1 SETBP1 CRABP2 FKBP5 XPO7 DLAT OAS3 MYH11 RBMX
PIK3C2B PHIP SYK ATAD2 CARMIL1 HLA-DRB1 C3 WNT5A TIA1 ID4 TCF4 MOXD1 TJP2 RNPS1 PHF10 MINDY2 CD34 RDX ERBB3 CALD1 VANGL1 UTRN NEK7 MEIS1 ETFB
ARAP3 USP13 FANCL ARL5A SETD5 CYB5R2 AZGP1 ANKS1A USP18 MLEC SF3B3 HOXA5 FUT1 TNFSF10 KIT MFAP4 SCAMP1 PRSS21 ELAVL1 NCAPD3 STK10 LANCL1 TMED10 SEZ6L2
